AD-26-RY42_1uM
Homo sapiens, Harmonizome dataset NIBR DRUG-seq U2OS MoA Box Gene Expression Profiles

Dose=1uM, 5-[[Pyridin-3-yl-[3-(trifluoromethyl)phenyl]methylidene]amino]oxypentanoic acid (Novartis, 6324661)

Link: https://pubchem.ncbi.nlm.nih.gov/compound/6324661
Set type: drug perturbation
Association: gene-drug perturbation associations by differential expression of gene following drug perturbation
Measurement: gene expression by RNA-seq

Increased expression (9):
- RPLP2 (ribosomal protein lateral stalk subunit P2)
- CDC20 (cell division cycle 20)
- TRAP1 (TNF receptor associated protein 1)
- GAPDH (glyceraldehyde-3-phosphate dehydrogenase)
- LSM7 (LSM7 homolog, U6 small nuclear RNA and mRNA degradation associated)
- RHOG (ras homolog family member G)
- KRT81 (keratin 81)
- POLR2J (RNA polymerase II subunit J)
- CALR (calreticulin)

Decreased expression (2):
- TMEM115 (transmembrane protein 115)
- SSH1 (slingshot protein phosphatase 1)
